Indolophenanthridine
Homo sapiens, Enrichr library LINCS L1000 Chem Pert Consensus Sigs

Set type: genes differentially expressed after treatment with a drug or compound
Resource: https://maayanlab.cloud/sigcom-lincs/#/Download

Up-regulated or higher (246):
MATN2, GPRASP1, ATP11B, SULT1A1, ZNF423, MMP10, CPNE1, ASAH1, GPX4, SC5D, RCBTB1, SRC, NMRK1, TSKU, TUBB2B, CLEC2B, NKX3-1, DUSP2, CPE, MFAP4, ABHD2, ACVR1, CBFA2T2, TTR, SDHD,
SERPINB1, ANXA1, SERPINB5, DDX3Y, NQO2, TSPAN7, MN1, RCAN2, ITSN2, ALOX5, SERPINF1, PCOLCE, F2RL1, TXNDC9, TMT1A, CHAC1, DKK2, BAD, ALDH1A3, ACTA2, PEG3, UCHL1, CHST15, CCDC90B, RGS16,
MSANTD2, ZIC1, EI24, CFI, LTBP1, PTPRD, COL14A1, NPTX2, TMEM14A, FSTL1, CRISPLD2, COMP, ITM2B, IRS1, DFFB, NKX2-2, MAMLD1, ARHGEF40, SNX7, PIR, DOCK4, SALL2, FCGRT, ADD3, SDC1,
PPIC, FEZ1, COL16A1, PLPP3, HAT1, IL1B, GOT1, SQSTM1, FRZB, CNMD, CROT, STEAP1, KDSR, HACD3, CD93, FBXO3, CRABP1, SPINK1, SCAND1, TCEAL9, RCBTB2, TMSB15A, IQGAP2, GPX7, IL1R1,
JAKMIP2, KDM5D, ALB, PLXDC1, DDB2, GSTM3, HGD, PXMP2, ALDH1A1, KLF2, LMBRD1, CAMKK2, FAM169A, ABCB6, THBS2, NEU1, DPYSL2, UGDH, AKR1C3, CCK, THYN1, HNMT, ASPN, ABLIM1, ADGRG2,
GSTT1, ARG2, KRT13, CXCL8, CYP1B1, MAFB, TAF10, DOK5, MXRA7, SLC12A7, MXRA5, FERMT1, TIMM22, DDIT4, ABAT, PLSCR3, NCAPD3, ABHD4, FGFR3, TOB1, OLFML2A, PAH, ABHD3, EIF1AY, OLFM1,
PGF, ABCA5, SLC2A10, NAP1L3, TRAPPC4, TNFAIP6, ARMCX2, GPR153, TIPARP, BTG2, PIPOX, CPT1A, KYNU, GRK5, ELN, APLP2, ABCC3, CDKN1A, AKR1C2, CLCN4, DACT1, ANXA4, SELENOP, CXCL6, HMOX1,
REEP5, FTH1, ABCC1, SPATA20, GPX2, ID1, CES1, NR0B1, OLFML3, INHBE, LMO2, CCNF, TMEM165, ATP6V1D, ACAD8, RAB15, LY6H, SULT1A2, OXA1L, SV2A, LRP4, PTPRE, ACKR3, CADM1, LY96,
DUOX2, DMTF1, USP9Y, NDFIP1, TMEM41B, LTBP3, ITM2A, EAPP, DNAJB1, WWC3, MFAP2, ZW10, FADS1, IDH1, IGFBP6, PSD3, BEX1, FKBP1B, NINL, RPS4Y1, TF, PCCB, ICAM2, SCG5, RBP1,
BGN, AKR1B10, RFC2, ELOVL2, BDH2, GAA, AKR1C1, CYBA, AHSG, LHFPL6, PTS, ANXA5, CDO1, TMEM126B, COL3A1, FGL1, APOH, VAMP1, SLC35G2, NID1, PFN2

Down-regulated or lower (245):
ACP5, ACSL1, ACTN4, ADH1B, ADIPOQ, AGPS, AHNAK2, AIM2, ALAS2, ALOX5AP, AOC1, APOLD1, ARHGAP29, ARL6IP5, ASF1B, ASPM, ATP1B3, AZGP1, BCAP31, BCLAF1, BIRC5, BOP1, BPI, C1QA, C1QB,
CA12, CA2, CALML5, CANT1, CANX, CAPN3, CCNA2, CCNB2, CD164, CD36, CD53, CDC20, CDC42EP3, CDC45, CDCA8, CDK6, CEACAM1, CEACAM8, CENPF, CGA, CHGB, CHRDL1, CITED2, CLU, COL4A5,
COL4A6, COTL1, CPM, CRISP3, CRYAB, CST1, CST6, CTPS1, CTSC, CTTN, CXCL13, CXCL14, CYBB, DEFA4, DEPDC1, DEPTOR, DES, DHDDS, DKC1, DLD, DNAJA3, DOCK10, DSG1, E2F2, EGFL6,
EGLN1, EIF4G1, EIF5A, ELANE, ELF5, ELL2, EMX2, ENO1, ENPP2, ERGIC2, ESR1, FCMR, FGF13, FGF9, FGFR2, FILIP1L, FIS1, FOLR1, FYB1, G3BP1, GALNT7, GRIA2, GTF3A, HBD, HLA-DQA1,
HOPX, HOXB2, HOXB6, HUWE1, ICAM1, IFI27, IKZF1, IL7R, IRF8, ITGAM, ITIH5, ITPR1, IVNS1ABP, JUN, KANK1, KCNN4, KIF20A, KIF2C, KLK5, KLK6, KLK7, KPNA2, KRT14, KRT15, KRT18,
KRT23, L1CAM, LAPTM4B, LCE2B, LDHB, LEF1, LOX, LTF, MAGEA1, MAGEA12, MAGEA3, MAGEA6, MAP7, MELK, MGLL, MITF, MKI67, MMP8, MMP9, MNDA, MRPS2, MS4A3, MSLN, MSMB, NAA15,
NEK2, NETO2, NHP2, NOTCH2, NPTX1, NRXN3, NT5E, NUP88, OPN3, P4HB, PAEP, PDAP1, PEA15, PFDN2, PFKFB3, PIK3CA, PLAGL1, PLCB4, PLK1, PMP22, PRAME, PRC1, PRG2, PRMT1, PRSS8,
PUF60, PUM3, PYCR1, RAC2, RAD23A, RAD23B, RARRES1, RBPJ, RCAN1, RGS1, RNASE1, RNASE2, RNASE3, RNF167, RNF19A, RPL10, RPS6KA5, RRS1, SCGB2A2, SCYL3, SELL, SERPINB7, SET, SFRP1, SIAH2,
SINHCAF, SLC16A1, SLC1A3, SLC34A2, SLPI, SMC1A, SMC2, SMTN, SORBS1, SOX17, SOX9, SPINK5, SPON1, SRSF1, ST6GALNAC5, STOM, SUCLG2, TACSTD2, TAP2, TARP, TCN1, TENT5A, TENT5C, TEX10, TFB2M,
TFF1, TFRC, TGFBR2, THOC7, TLN1, TMEM158, TMEM164, TNFSF10, TNNT1, TNS1, TPM2, TPM4, TRAM1, TRIM14, TRPS1, UGCG, VSIG4, WFDC2, ZNF586, ZNF750
